Organism: Homo sapiens
Source: CM4AI KOLF21J CRISPRi Gene Perturbation Atlas, Harmonizome

Up-regulated genes (230):
GLUD2, CTAGE9, NOTCH2NLR, FDXACB1, CIB2, GFAP, NXPE2, SERPINB2, TMEM217, AMIGO3, SYNGR1, ROPN1B, ZMYND10, CTAG2, EPS8L1, ZNF892, KLRC1, LGSN, VSIG2, CAMK1G, TFAP4, MYMX, RPL3L, FDX1, WDR54,
PTMA, OCSTAMP, CD86, GOLGA6B, C3orf80, ENPP1, ARHGAP36, CARNS1, CYP7B1, PDE7B, CIMIP7, SDR9C7, C11orf91, GALNT13, PCDH12, MRPS14, LAX1, SEC61B, FGD2, GSPT1, OLIG3, GAS1, TIAM1, ARHGAP15, INHBB,
LGALS8, HMGCLL1, SMIM17, TNFSF15, HEATR9, AIMP1, VIL1, HTR6, CD3D, PNMA5, UPK3B, NPNT, HACD2, TCN1, SIDT1, TMEM134, VWA3B, GSTT2B, MS4A6A, EDN2, NT5DC1, ICAM5, ACVRL1, C1GALT1C1L, SESN2,
GOLGA8T, LST1, ZNF534, REG4, OXT, LPAR5, ANKRD61, RIPK4, APOC2, SNAP23, C4orf33, IL21, HTRA4, TEX29, RASAL3, CHRDL2, TALDO1, IL1A, BEX4, IL25, ERVFRD-1, NNMT, UPK3A, ENY2, PGA5,
OIT3, ADTRP, CLDN22, DLK2, CPEB4, CEP97, OLIG1, THOC3, SRL, CBLIF, MAGEB17, CFAP52, CNTF, TIMM8B, SPC24, BEND2, VN1R1, FGF9, DNAAF6, ADH6, TPSB2, ABHD3, ERFE, CLEC1A, SMPX,
CD5, EXOSC9, RTL1, GOLGA8M, OTOF, DIRAS2, RNASE11, ZNF263, BMPER, TAS2R43, CDH10, SMIM9, ABCA9, SLC34A3, OR52H1, KLHL33, KCNQ5, FBP2, SMC1B, H1-6, PDIA2, RTF1, HDGFL2, H2AC12, PTCRA,
PDF, CYTH2, ARHGAP20, NPIPB7, TKTL1, ERVW-1, SNAP25, LIPN, KL, HHEX, NYX, SLC17A2, H4C14, SUN3, C17orf113, MVB12A, ANKRD30B, NPY5R, OR52N5, PCARE, SOX8, PTGS1, RIIAD1, COMP, GPR27,
ZNF575, CCDC17, ATP5ME, CHRD, CHMP1B, CNDP1, APOH, CDC40, IFT43, TRIM33, ITIH6, OR4D9, GBP2, SPINK6, SHISA8, ST8SIA6, SLC35F6, HOMER3, AVP, SAMD5, C8orf89, USP26, CENPV, MIEN1, ID1,
ZNF728, CDSN, HTR4, C1QTNF9B, CABP4, IZUMO1, BAHCC1, RPS23, ALDOB, TMPRSS13, LRG1, ZNF529, H3-7, ZAR1L, TMEM86A, GGH, ISLR2, HDIP1, ROBO4, GOLGA8N, ARL5C, ASMT, RAD9B, LHX5, DUSP8,
SGCG, N4BP2, EPO, LEFTY2, FPR1

Silenced gene: ZEB1
